Gene list: Differentially Expressed Soluble Proteins In Cerebellum Of 8 Wk R6/2 Mice PXD004973
Species: Mus musculus
Database: Enrichr library HDSigDB Mouse 2021
Set type: gene signatures collected for Huntington's disease research
Resource: https://www.hdinhd.org/

Genes (613):
Katnal1, Rpl13a, Upf1, Nup153, Haus1, Cables2, Poll, Nucleolin, Dcph1, Gabrd, Tns3, Cntnap3, Nedd4, Naxd, Asphd2, Phactr4, Papss2, Abca9, Cacna1g, Mrpl21, Agap1, Rpl7a, Rpl38, Cct4, Gcsh,
Cc2d1b, Eif1ad, Chchd6, Grm4, Gda, Ylpm1, Hmgb2, Hspa12b, Rhoa, Dmac2l, Ilk, Pacrg, Rbm8a2, Adcy2, Ahnak2, Top2b, Arcn1, Gpx7, Bloc1s5, Ahsa1, Bzw2, Llgl1, Tmem106b, Dzip3, Xpot,
Timm44, Thumpd1, Rmdn1, Snrnp40, Fbxl19, Ddx24, St13, Aqp4, Cul5, Yipf1, Acsl6, Tmem9b, Snrpn, Spg21, Bche, Med13, Grid2, Smc5, Twf2, Pcyt2, Rsph4a, Kit, Scrn1, Metap2, Dpysl4,
Uqcc1, Sox18, Map3k15, Axl, Tfpt, Sltm, Picalm, Dgke, Anpep, Actc1, Ccdc92, Adam9, Prrc2a, Mrps10, Acy1, Tspan2, Lsm12, Cp, Shank1, Dstn, Git1, Ublcp1, Efnb1, Sirpa, Them4,
Elp4, Ethe1, Acat2, Reep4, Ppm1g, Rbm7, Actn1, Edem2, Rtn3, Rraga, Igf2bp3, Plin3, Eif1, Pdxp, Parp12, Ankrd29, Adcy4, Vps35, Rmdn3, L2hgdh, Sf1, Eif3c, Prdx1, Gad2, Epha1,
Pla2g6, Lancl2, Nmnat3, Immt, App, Sgcd, Ciapin1, Slc1a2, Ddx23, Cstf2t, Plekhh1, Eif2s1, Eif4e, Cbs, Ubac2, Cert1, Ctnnbl1, Ube2l3, Kcnab2, Btd, Afg1l, Pcdha10, Trmt1l, Tle5, Dynlt3,
Hnrnpa2b1, Sncb, Plxna3, Dkc1, Prkd3, Cadm4, Timm50, Snap91, Wipf1, Hook3, Zbtb18, Ruvbl1, Dctn6, Upf3b, Flot2, Cdkl1, Coil, Cmtr1, Dync1i2, Unc119b, Ubl3, Ndufb4, Vat1, Sptbn2, Dbnl,
Dag1, Bsn, Magee1, Hacl2, Arf5, Golph3, Sqor, Bcas3, Lrfn2, Ppp1r16a, Mark3, Clvs1, Aldh8a1, Ndufaf4, Atxn10, Thy1, Camk2d, Tmem169, Rbm5, Gclc, Alg2, Cryz, Cfap20, Sik2, Hmgcs1,
Sae1, Cops8, Grk2, Mlxipl, Ntrk2, Lin7a, Get3, Map3k20, Sox9, Atp6v1a, Aldh3a2, Spout1, Mtss2, Pla2g4e, Hint1, Csnk2a1, Pou3f1, Dpep1, Spag9, Alg9, Cpq, Chmp3, Plcb4, Iqcb1, Rtn4,
Pgd, Adgrg1, Cryzl1, Cmpk1, Isy1, Cnpy3, Cx3cl1, Vta1, Cdk15, Slc4a7, Dbt, Hnrnpk, C1galt1c1, Arhgap27, Fxyd1, Pfdn6, Ldha, Cstf2, Sec13, Wdr45b, H2ax, Aldoa, Snrpb, Vamp3, Rangap1,
Nrbf2, Pgls, Cmtm5, Aspa, Zc3h15, Cops5, Surf1, Fam169a, Zgpat, Gpatch4, Ola1, Ldah, Nae1, Mfsd6, Rabggta, Coro2b, Fzd1, Ptbp1, Cdh7, Thrap3, Ptpmt1, Ppid, Parva, Add1, Rapgef3,
Mpp3, Pin1rt1, Sucla2, Sv2c, Ddx6, Uchl1, Srr, Ahsg, Tra2a, Pcmt1, Ccsap, Itga9, Ppp1r2, Ncapg, Trip12, Htra2, Sncaip, Pmpca, Snta1, Cdadc1, Fbxo3, Uros, mt-Co2, H2az1, Dbn1,
Katnal2, Mrps14, Agpat3, Nt5c, Ptrh2, Yap1, Cdkn2aip, Tango6, Smcr8, Eif5, Txnrd1, Syncrip, Lyrm4, Uqcr11, Ech1, Nsdhl, Gls, Slitrk2, Kcnj3, Lurap1, Sirt4, Gnai1, Usp47, Hmgb1, Ift46,
Cd99l2, Kdg4, Dctn4, Hk1, Slirp, Ppp1r16b, Gdap1l1, Spag7, Dlg3, Fgg, Plp1, Decr1, Nme3, Endod1, Cbx1, Slc44a1, Rpl23, Elob, Taldo1, Vgf, Cacna2d2, Sec22b, Ttpa, Phyhip, Dgkz,
Dnaja3, Otof, Snrpg, Sec23b, Mob2, Fyco1, Fabp5, Tubb4a, Emc3, Pacsin3, Git2, Clstn1, Hnrnpa0, Esyt2, Ncdn, Rpl7, Cope, Exosc5, G3bp2, Nelfcd, Sowahb, Dnal1, Nup160, Serpind1, Ttc38,
Stk26, Rpl12, Foxn3, Rasal3, Cnot7, Rpl31, Gng10, Rpl24, Psme1, Slc35a2, Gskip, Eif4h, Rabif, H2az2, Carhsp1, Angel2, Aimp1, Igsf11, Cdh20, Ss18, Nup35, Vapa, Atp6v0c, Txlng, Gpsm1,
Xpr1, Maml2, Vcan, Tbc1d15, Agfg1, Prrc2c, Lamp2, Lrp5, Fetub, Ogfrl1, Def6, Cdk8, Hexb, Ints7, Batf, Rbm26, Hapln2, Septin3, Stx18, Mrpl24, Mrps33, Ppp1r17, Phactr1, Dnaja1, Dnajc6,
Cadm3, Stxbp6, Arrb1, Maob, Bclaf1, Arl4c, Gria1, Fus, Rell2, Prune2, Rbms1, Synpr, Fndc3b, Aldoc, Xpnpep1, Eml1, Cyfip1, Rmp64, Phka1, Wnk1, Crk, Dennd11, Ppp6r1, Slc17a5, Msra,
Sdc3, Mrpl20, Lpcat4, Zyx, Rftn2, Usp12, Kctd12, Tpm1, Pcp2, Ttll12, Scaf8, Hspg2, Pura, Pxmp2, Tekt3, Prelid3a, Dnajc7, Mpc2, Exog, Ep300, Snrpd3, Cacfd1, Clip3, Slc25a4, Tomm34,
Denr, Ndufs5, Dbi, M6pr, Cox6c, Cdk17, Prkcb, Slc33a1, Cd14, Pak2, Rock1, Lrig1, Mtarc2, Slc18a2, Opalin, Hip1r, Pdxk, Dpy30, Hnrnpa3, Itfg1, Prpsap2, Scyl2, Uap1l1, Pomgnt1, Slc27a1,
Brk1, Bcl2l13, Dhx38, Dnph1, Myom1, Mad2l1bp, Fam162a, Mff, Cptp, Syn2, Myadm, Pten, Mst1r, Nfasc, Rps10, Arhgap26, Septin5, Cdc42, Iqsec2, Rras, Ncor2, Cetn3, Ddi2, Igsf8, Rpp14,
Ssb, Cdh13, Clpb, Fam120a, Barhl2, Apobr, Gria4, Abcb7, Odad2, Tns2, Dhrs4, Csnk2a2, Rps2, Lxn, Rbm14, Cyb5b, Pradc1, Ppp2r2a, Exosc6, Pabpc1l, Sv2a, Rae1, Cdk19, Kbtbd4, Klhl22,
Txnrd2, S100b, Glrx3, Tmem266, Ankrd44, Prkdc, Elf3, Klhdc7a, Pik3ca, Afg2a, Mef2d, Osbpl8, Col6a3, Qsox2, Gpc1, Hagh, Smarce1, Hnrnpf, Cd38, Rnf214, Bax, Copa, Ankmy2, Coq8a, Kctd6,
Acsl1, Pml, Zswim8, Hnrnpa1, Cadm2, Krt222, Cdc73, Ggact, Set, Moxd1, Rnpc3, Fgf1, Dpysl5, Ywhag, Crat, Rapgef4, Lrp2, Cdk7, Dcun1d2, Srp14, Slc7a2, Wnk4, Scn1a, Eif2a, Abi2,
Armc6, Slc8a2, Sacs, Mospd2, Atp6ap2, Nr2c1, Srsf3, Oga, Syt12, Ablim1, Dlgap1, Eef1d, Coasy
